# CPC006 HT115 6H-BRD-K94325918-10.0

Organism: Homo sapiens
Source: Enrichr library LINCS L1000 Chem Pert
Set type: genes differentially expressed after treatment with a drug or compound
Resource: https://clue.io/

Up-regulated or higher (95):
- DPT (dermatopontin)
- SLC22A1 (solute carrier family 22 member 1)
- ANKRA2 (ankyrin repeat family A member 2)
- ALDH1L1 (aldehyde dehydrogenase 1 family member L1)
- ANO2 (anoctamin 2)
- GOLPH3 (golgi phosphoprotein 3)
- CRB1 (crumbs cell polarity complex component 1)
- MVB12B (multivesicular body subunit 12B)
- WDR26 (WD repeat domain 26)
- CCND1 (cyclin D1)
- DTNA (dystrobrevin alpha)
- SSTR3 (somatostatin receptor 3)
- DKK3 (dickkopf Wnt signaling pathway inhibitor 3)
- NUP214 (nucleoporin 214)
- EP300 (EP300 lysine acetyltransferase)
- CIB2 (calcium and integrin binding family member 2)
- PMPCA (peptidase, mitochondrial processing subunit alpha)
- IL13RA1 (interleukin 13 receptor subunit alpha 1)
- LOX (lysyl oxidase)
- ASAP3 (ArfGAP with SH3 domain, ankyrin repeat and PH domain 3)
- PLP1 (proteolipid protein 1)
- IFNA2 (interferon alpha 2)
- ATP6V1E1 (ATPase H+ transporting V1 subunit E1)
- BLVRB (biliverdin reductase B)
- NPAS2 (neuronal PAS domain protein 2)
- SNHG20 (small nucleolar RNA host gene 20)
- GUF1 (GTP binding elongation factor GUF1)
- CRHR1 (corticotropin releasing hormone receptor 1)
- NR0B2 (nuclear receptor subfamily 0 group B member 2)
- ATP6V0E2 (ATPase H+ transporting V0 subunit e2)
- PRKAR1A (protein kinase cAMP-dependent type I regulatory subunit alpha)
- NOSIP (nitric oxide synthase interacting protein)
- CLEC16A (C-type lectin domain containing 16A)
- ARL2BP (ARF like GTPase 2 binding protein)
- PLXNA1 (plexin A1)
- SERPINB3 (serpin family B member 3)
- ABHD2 (abhydrolase domain containing 2, acylglycerol lipase)
- APOOL (apolipoprotein O like)
- IMPG1 (interphotoreceptor matrix proteoglycan 1)
- COCH (cochlin)
- CD200 (CD200 molecule)
- RFPL2 (ret finger protein like 2)
- GM2A (ganglioside GM2 activator)
- ASMT (acetylserotonin O-methyltransferase)
- TBC1D16 (TBC1 domain family member 16)
- NR0B1 (nuclear receptor subfamily 0 group B member 1)
- ALDH3A1 (aldehyde dehydrogenase 3 family member A1)
- DUSP11 (dual specificity phosphatase 11)
- GRM8 (glutamate metabotropic receptor 8)
- MVP (major vault protein)
- TCFL5 (transcription factor like 5)
- INF2 (inverted formin 2)
- COG2 (component of oligomeric golgi complex 2)
- LSM14A (LSM14A mRNA processing body assembly factor)
- ATXN7L1 (ataxin 7 like 1)
- RFNG (RFNG O-fucosylpeptide 3-beta-N-acetylglucosaminyltransferase)
- BCAN (brevican)
- GLP1R (glucagon like peptide 1 receptor)
- SIKE1 (suppressor of IKBKE 1)
- LRRC15 (leucine rich repeat containing 15)
- BRAP (BRCA1 associated protein)
- B3GALT1 (beta-1,3-galactosyltransferase 1)
- HBS1L (HBS1 like translational GTPase)
- TCF7 (transcription factor 7)
- GPR65 (G protein-coupled receptor 65)
- GULP1 (GULP PTB domain containing engulfment adaptor 1)
- ERLIN1 (ER lipid raft associated 1)
- MEAK7 (MTOR associated protein MEAK7)
- PLXDC1 (plexin domain containing 1)
- AURKA (aurora kinase A)
- FN1 (fibronectin 1)
- APC2 (APC regulator of Wnt signaling pathway 2)
- CD81 (CD81 molecule)
- LAMB4 (laminin subunit beta 4)
- FZD1 (frizzled class receptor 1)
- MPC2 (mitochondrial pyruvate carrier 2)
- HAVCR1 (hepatitis A virus cellular receptor 1)
- ATP2A3 (ATPase sarcoplasmic/endoplasmic reticulum Ca2+ transporting 3)
- BNC2 (basonuclin zinc finger protein 2)
- GNA11 (G protein subunit alpha 11)
- BGN (biglycan)
- LOC92249
- GRM1 (glutamate metabotropic receptor 1)
- CLN3 (CLN3 lysosomal/endosomal transmembrane protein, battenin)
- NFX1 (nuclear transcription factor, X-box binding 1)
- CDHR1 (cadherin related family member 1)
- PRKAR1B (protein kinase cAMP-dependent type I regulatory subunit beta)
- HHLA1 (HHLA1 neighbor of OC90)
- MYO10 (myosin X)
- WASHC3 (WASH complex subunit 3)
- ISL1 (ISL LIM homeobox 1)
- ATF4 (activating transcription factor 4)
- RNASEH2A (ribonuclease H2 subunit A)
- COMT (catechol-O-methyltransferase)
- NABP1 (nucleic acid binding protein 1)

Down-regulated or lower (48):
CXCR3, DBR1, ODR4, ABR, ARID4B, TASOR, EPS8L2, DVL1, EPAS1, ZNF148, AGBL3, ZNF821, GINS3, FSD1, FAT1, SCP2, SOCS2, RASGRP2, ASGR2, DICER1, E2F1, DENR, QTGAL, CAPNS1, MTCL1,
CENPC, SLC35F2, COPS7B, CPE, GRB10, CNIH1, ZNF83, AP3S2, KDM5A, MIF, FGFR3, C2CD2, ATP6V0C, CGREF1, ADM, SQSTM1, PRKACA, OXA1L, ELOVL6, IGF1R, HNF4A, NFKBIA, COPS8
